Organism: Homo sapiens
Source: Harmonizome dataset Tahoe Therapeutics Tahoe 100M Perturbation Atlas
Set type: drug perturbation
Association: gene-drug perturbation associations by differential expression of gene following drug perturbation
Measurement: gene expression by RNA-seq

Increased expression (100):
EGFR, MYOF, TXNRD1, GAPDH, LOC112694756, SLTM, HSPA8, RNF213, TBC1D22A, HSP90AA1, SEMA3C, PABPC1, SMAD3, GRAMD1B, NR3C1, ERO1A, LMO7, PLEC, MYH9, SHANK2, ENO1, FAM13A, RUNX1, THSD4, HIVEP2,
DOCK5, CAV1, HUWE1, PM20D1, GCLC, EEF2, DYNC1H1, HSP90AB1, PDLIM5, MACF1, AGAP1, SMYD3, IMMP2L, DSPP, ANXA2, LRBA, FNDC3B, NFKB1, TRIO, PDE4D, BCAR3, LANCL2, NFE2L2, KRT18, FAT1,
PPP6R3, NPAS2, SOD2, VOPP1, RPS3, KMT2D, LDHA, NAMPT, GPHN, GRB10, XRN2, ARRDC3, DSCAM, HSPD1, CSNK1A1, ANKRD11, DAPP1, LIMCH1, APP, IGFBP3, DST, SAMD4A, ADAR, IGF1R, STC2,
CCSER1, ADAM9, ANO6, ELL2, ARHGEF12, LPP, YBX3, GPRC5A, EPAS1, PRRC2C, ETS1, EIF4G1, DHX15, DDX17, KTN1, AKAP13, SPAG9, SRRM2, GPAT3, CANX, HSPA9, DTNA, SLC7A11, ABL2, DOCK1

Decreased expression (100):
TMSB10 EGR1 MCL1 TPT1 BLZF1 CEACAM6 CD55 NABP1 MT2A HSPA5 PTGS2 RPS24 RPL35A PTMA CEACAM5 CST3 STC1 RABGEF1 RPL34 LAMA4 MYL12A LAMC2 ACTG1 RIN2 RSF1
ARPC2 OSMR AREG AKR1C1 ZMYND8 S100P PITPNC1 ENSA SMIM14 FBXO11 ARF4 BTG1 S100A6 SCD CCNL1 HLA-B GOLGB1 SYAP1 SDC4 GCC2 PLAUR AGR2 TMTC2 VMP1 S100A9
F11R S100A11 TMEM165 NFKBIZ ECD ZBTB20 HMGA1 COXFA4L3 RAP2B RPS29 RPL37 FRMD4B STAT2 MAML2 FRY RPS25 RIOK3 ATP1B1 IER3 RPLP1 IFI6 TNFRSF10B RPL31 ZRANB2 SEC31A
LRRC23 SLC38A1 WSB1 GNAI3 ASH1L RPS6 RPLP2 SBF2 SELENOS GOLPH3L CIB1 NR4A1 MAGT1 BAIAP2L1 CD99 DUSP5 MINDY2 PERP LRP10 CAMTA1 MORF4L2 RAP1B PDXDC1 RB1 SCLT1

Set: TAK-733_NCI-H1573
TAK-733 perturbation in NCI-H1573 cell line (Tahoe Therapeutics)
